Organism: Homo sapiens
Source: Enrichr library Gene Perturbations from GEO
Set type: genes differentially expressed after knockdown, knockout, mutation or overexpression of the named gene
Resource: http://www.ncbi.nlm.nih.gov/geo/

Up-regulated or higher (281):
ANKRD1 TAPBP SERPINB9 G630090E17RIK GBP2 PTGS2 NRBF2 NECTIN1 SCARNA13 CTDSP1 PSME2 AKAP12 CLCN7 TRIM26 5430419D17RIK 2010002M12RIK KRT15 TGM2 SMAD6 SDHB MACC1 ST3GAL5 OAS3 IRF7 IL17D
PDK4 GGCT H2-M10.3 PTPRF HSD3B5 RFLNB PHLDB2 TRPV4 MYC DLX2 CARHSP1 ARPC5L IFIT1 MGA TNFRSF12A IFI27L2A SULT1E1 ABHD12 IGSF11 PARP14 SAMD9L OASL TOMM5 DPP7 LGALS3BP
MALAT1 POLE4 KRT19 NDUFAF4 ABCA1 HELZ2 HEXA GPCPD1 PLEC TGTP1 ISG15 PADI3 PSTPIP2 ZNFX1 TIMM10 PMM2 GET1 GTF2H1 SPO11 OAS1B NUBP2 SLC39A11 CHURC1 MSLN PLSCR2
RNU3A HAVCR2 PHF11D OAS1A IRGM2 AF366264 BC022687 OLFR1459 AHNAK TRIM25 CCL5 IFI35 CXCL10 S100A3 SPON1 DLG5 FOLH1 SEC11C TAGLN 2010204K13RIK SPINK8 RGS19 TOR3A ZNHIT6 RTP4
MNDA TMEM42 AXL GM12888 ARF4 SLX9 AEN IFI47 LATS2 MRPS28 MTMR10 OASL2 TSPAN3 FAM13B BST2 CPNE2 TRIM44 ACOT10 ID3 DTX3L POLR2D TMEM150A ZNF697 CYLD GCNT3
UBE2L6 STXBP1 APCDD1 KRT8 SLC20A1 AGRN DDX24 MITD1 ECM1 TAP1 SSNA1 RSAD2 ADAR TRMT61A CCDC25 1700019N19RIK IFI202B GJB4 XAF1 SRGAP3 CTLA2A GBP7 SAR1B CRTAP LGALS9
USP18 VAULTRC5 ATP5F1E EFNB2 IIGP1B MICAL2 PRSS23 LIMD1 WFDC12 ARHGDIG TIMP2 PLK3 MIR196A-1 PRPF31 STAT1 IFIT3 GPD1 MRPL36 LBR TMEM106A MAPK11 TRIM21 AIF1L OAS2 CRYGB
GTF3C6 NIPAL1 EXOSC2 NDUFB2 GLRX5 OTUD6B FGB CYP2D11 DUSP10 CRISPLD2 OLFR767 SP100 OGFR EEIG1 GM4951 SLC35E3 ADH1A RIGI PTPN21 IRGM WDR4 CHRNB1 SMAD7 NAA20 MED22
MRAS APOL9B ADRB2 RNF213 SYT13 RS5-8S1 SLC9A8 CLCF1 ACOT9 SLC25A48 RDH10 MRPL46 PSMB10 MCAM CGREF1 MX1 IRF9 ATP6V1B2 GM14005 XDH DDX60 B4GALT5 MRPS26 TLR3 CSPRS
HEXD CMTR1 PADI2 IFITM3 PLAC8 PIM1 AMOTL1 TGFBRAP1 TARBP2 PSME2B LACTB MINDY3 CSF1 DLK2 4930486L24RIK RMDN2 MOV10 NUAK1 RRP12 ERAP1 HERC6 KANK4 PADI1 COMMD9 ARRDC3
2310007B03RIK GBP3 DYNLL2 IL2RG PSMB8 MLF2 MX2 CEMIP2 ID1 TNFRSF10B RRAS2 STAT2 1700011H14RIK IFI44 SCARNA17 SEMA5A OLFR1331 SERPINF1 CYP1B1 PIK3R6 CBR2 KRT6A TDRD7 ITGB3 TAX1BP3
CALCA BRMS1 CLDN1 CREB3 EIF2AK2 ELFN1

Down-regulated or lower (319):
1810011O10RIK, 2700097O09RIK, 2810408A11RIK, 3010026O09RIK, 3110057O12RIK, 3830403N18RIK, 4833423E24RIK, A530064D06RIK, ABCC2, ABCD1, ABHD1, ACAA2, ACOT2, ACP6, AGTR1, AKR1B10, AKR1C18, ALDH18A1, ALDH1L2, ALDOC, ARFGAP3, ARHGAP18, ARHGAP29, ARL10, ASB7,
ASNS, ATG13, ATG4C, B4GALT3, B9D1, BBS4, BBS9, BCAT1, BCAT2, BET1, BMAL1, BNIP3, CALCOCO1, CAPN5, CARD6, CAVIN3, CCDC18, CCNG2, CD109, CDC14B, CDC40, CDC42EP5, CDK19, CDKN1A, CHAC1,
CHEK2, CHIC1, CHRDL2, CIART, CLDN10, CLYBL, CMBL, COG5, COX7A1, CRADD, CRBN, CREBRF, CROT, CTXN1, CXCL15, CXCL2, CYP2S1, CYP39A1, DAPK1, DAPP1, DCPS, DDIT4, DDT, DGKA, DHRS7,
DHX40, DHX57, DNAAF6, DNAJB9, DNAJC22, DPF1, DPYSL5, DRAM2, DYNC2LI1, DYRK1B, EDA2R, EFNA1, EGR1, EGR2, EIF1B, ELF3, ELMO1, ERO1A, ERO1B, FAH, FAM117B, FAM13A, FBXL20, FBXO32, FDPS,
FMO1, FOXN3, FZD7, GALNT7, GBE1, GDPD3, GHR, GM10768, GM13375, GM15085, GM5595, GM7367, GNG2, GNPDA2, GNRH1, GOLPH3L, GPT2, GPX2, GRHPR, GSAP, GSTA4, GSTM1, GSTM5, GSTM7, GSTT3,
GTF2E2, H1-0, H1-2, H2AC4, H2BC14, H60A, H60B, HERPUD1, HEXIM2, HIF3A, HIGD2A, HIST2H3C2, HOXB13, HYLS1, IDH1, IDI1, IDS, IFT56, IFT80, IGFBP5, IL33R, INPP1, INPP5J, INSIG1, IRS1,
JARID2, JUP, KCNE3, KDM7A, KLF8, KLHL24, KLK1B1, KRT4, KYAT3, LAMB1, LBH, LPIN1, LRRC49, LRRC61, LY96, MAF1, MAP1LC3B, MAPRE2, MAST3, MBLAC2, MED27, METTL27, MGAT4A, MIR15A, MIR181B-1,
MIR26A-2, MIR297B, MIR467B, MIR467D, MIR669A-2, MIRLET7D, MND1, MPST, MR1, MSRB2, MTERF2, NADK2, NAPEPLD, NARF, NBR1, NDRG2, NEDD9, NEK1, NEK3, NICN1, NMRK1, NQO2, NSUN3, NT5E, NUCB2,
NUPR1, OGN, OLFR1382, OLFR803, OLFR988, ORAI3, PAX6, PCK2, PCMTD1, PCMTD2, PDCD4, PDE4A, PDK1, PDK2, PDK3, PEX19, PFKM, PFKP, PGAP1, PHF21A, PIAS3, PIM3, PITPNC1, PJVK, PLAG1,
PLCD1, PLOD2, PNRC1, PNRC2, POF1B, POLR1HASP, PRKAR2B, PRKRA, PRR13, PRSS8, PRXL2A, PRXL2C, PTCH1, PTGR1, PXMP4, PYCR1, RAB28, RAB2B, RAB39B, RB1, RBL2, RBM47, RCOR2, RMND5A, RNF125,
RNF5, RORA, RORC, RPS19, SCD, SELENBP1, SELENBP2, SERINC5, SESN3, SFXN3, SFXN4, SGTB, SIAE, SIKE1, SLC10A4, SLC15A2, SLC17A5, SLC38A4, SLC68A1, SLC6A9, SLC7A11, SMARCA2, SMTNL2, SNORA2C, SNORD118,
SNORD35A, SNORD58B, SORBS3, SPP1, STING1, STX5, TCP11L2, TEC, TICAM1, TIRAP, TMCO6, TMED9, TMEM100, TMPRSS11E, TOB1, TPH1, TRERF1, TRIB3, TRP53INP1, TXNIP, USP11, VEGFA, VMN1R35, VMN2R9, WDR54,
WDR83OS, XLR, YPEL2, YPEL3, YPEL5, ZC4H2, ZCCHC24, ZFP35, ZFP358, ZFP395, ZFP455, ZFP57, ZFP608, ZFP825, ZFYVE1, ZNF25, ZNF260, ZNF750, ZSCAN2

Gene set: BST2 OE human GSE50002 sample 1646
Study: GSE50002
